# IDNK

Organism: Homo sapiens
Source: Enrichr library LINCS L1000 CRISPR KO Consensus Sigs
Set type: genes differentially expressed after knockdown, knockout, mutation or overexpression of the named gene
Resource: https://maayanlab.cloud/sigcom-lincs/#/Download

Up-regulated or higher (247):
ACOT9, ACTG2, ADCY1, ADGRG6, AEBP1, AGR2, AKR1C1, AKT3, ALCAM, AMIGO2, AMOTL2, ANGPTL2, AOPEP, AP1G2, APOD, ARHGAP29, ARHGEF40, ATG2A, ATP2A2, ATP6V0A1, AURKB, BASP1, BICC1, BTAF1, C1QB,
CAVIN3, CCL20, CCL21, CCN1, CCN2, CD200, CD320, CDC42EP3, CDK5RAP3, CEP170, CHAC1, CHGA, CIAPIN1, CILP, CLCN7, CNN1, CNTN1, COL14A1, COL15A1, COL16A1, COL6A3, COL9A2, CPE, CPNE1, CRYBG3,
CTBP2, CTNND1, CTSK, CXCL12, CXCL9, CYTL1, DCX, DDAH1, DDR2, DDX3X, DEGS1, DES, DGCR8, DLC1, DUOX2, EFHD2, ELK3, EMILIN1, ENPP1, ENTPD4, EPHA2, ESYT1, EXOSC4, FAP, FCGBP,
FILIP1L, FKBP9, FOXJ3, FSD1, FST, FUT8, FZD2, GAL, GALC, GAS1, GAS6, GATA6, GCN1, GLOD4, GNG11, GOLGA8A, GOLGA8H, GREM1, GSDMB, GSN, GSTM3, GULP1, HDAC9, HGF, HIP1R,
HMGN3, HOXC6, HOXD1, HSPA1A, HSPA6, IKBKE, INA, INPP5A, IPO13, IRS1, JAG1, KCNJ16, KIAA0930, LCN2, LGALS4, LSM5, LUC7L3, MAB21L1, MAD1L1, MAP7, MAT2A, MBP, MIOS, MMP2, MMP3,
MOK, MPRIP, MTUS1, MYH11, MYO6, NAA40, NAV2, NAV3, NBEA, NEFM, NID2, NMNAT2, NOTCH2NLA, ODC1, OGT, OSBPL1A, PAEP, PAN2, PCDH9, PCOLCE, PCP4, PDCD4, PDE10A, PDGFD, PDGFRA,
PDGFRL, PDZRN3, PEG10, PHF10, PIK3C2B, PIP, PLAAT3, PLAU, PLCXD1, PLEKHM1, PLN, PLPP2, PLS3, PLXNA1, PLXNC1, PPIB, PRPS2, PRRC2C, PRSS3, PRUNE2, PTBP2, PTP4A2, PTPRCAP, QSOX1, RABGGTB,
RAP1GAP2, REG1A, REG1B, RELN, RFX5, RGS16, RGS5, ROBO1, RPS4Y1, RXYLT1, SAMD4A, SCAND1, SCG5, SDC3, SERPINF1, SFRP1, SFRP4, SGCE, SGK1, SH3TC1, SLC12A2, SLC20A1, SLC38A1, SLC75A1, SMS,
SMTN, SNAI2, SNRPA1, SNX7, SOX10, SPATA20, SPON2, SPRY2, SPRY4, SRPX, STC1, SUN1, SUPV3L1, SYNM, TACC2, TAGLN, TARDBP, TES, TESC, TFF1, TFPI2, TGFBI, THBS2, TIMM22, TM4SF1,
TNFRSF10B, TOB1, TOP2B, TPCN1, TSPO, TTC39A, TWF1, TXLNA, UCP2, UPP1, VEGFC, VNN1, VPS13C, VPS4B, VPS51, VTCN1, WASHC5, WDR11, WDR7, XPNPEP1, ZBTB20, ZFPM2

Down-regulated or lower (248):
GLUL, TPM4, FOLR1, IFIT1, RNF167, IFI30, S100A9, ISG15, FXYD3, TCTA, ARPC5, TLR4, IL1RN, LITAF, TRIM22, AK4, SFTPD, STOM, TOMM20, IFIT3, PAK1, PLBD1, PTPRZ1, APOA1, CRIP2,
CTSS, AQP1, SMAD6, IFI27, REL, FCER1A, NRGN, FCN1, USP18, CEACAM1, ZNF277, CLIC3, RBM34, ORM1, SCGB1A1, PPID, RSAD2, ABLIM1, CHST15, BCL6, MBOAT7, IQGAP2, RSL1D1, S100A14, RBMS1,
HBB, SYBU, LRIG1, SERPINA1, BLVRB, TAGLN2, NPM1, RHOA, MX1, TARBP1, TMEM100, HNMT, EMX2, POLR2J, PRRG4, TNFSF10, HERC5, SEC14L1, SLC4A1, CDK14, ITGB3, FBXO11, CLDN8, FMO5, SFTPA2,
CLCN3, CA2, FMO3, SLC15A2, KRT13, MAGT1, BAALC, RNASE1, UBXN7, HILPDA, AQP3, GPC4, ACYP2, LMO2, ALDH3A2, IFITM1, DEPP1, SFTPC, FGF9, ATP5PD, CETN2, TBC1D31, S100A12, ERAP2, KRT6A,
PTGES, CAMK2N1, NPR3, SLC22A4, GDE1, BMP4, NUDT9, TTF1, SELENOP, AMACR, SCEL, SERPINB9, ABCG2, AQP4, CEACAM6, LMO4, PPBP, SPINK5, TSC22D1, KIFAP3, ADPRM, IFIH1, PNMA2, RNF130, SLC5A6,
GLTP, NDNF, DNAJA3, RAD23B, HPGD, HPD, FZD5, IFI44, GANAB, PHF11, SPRR1B, CD59, PDZK1, PTCH1, SELL, EPHX1, IFI6, MPHOSPH8, TNNT1, S100A7, TDP2, ANG, CCNA2, PRKCQ, TSPAN13,
MAL, AQP9, CAPNS1, BANK1, ARHGEF3, NHERF1, TSPAN6, XAF1, ZNF468, IFI44L, CYP27A1, RANBP9, TANK, EIF1AY, ATG5, ARG1, CTNNA1, PPIG, CNOT8, S100A2, ATP1A1, IFITM2, SLPI, FABP7, GPRC5A,
CYP1A1, PPA1, DMD, SPARCL1, MSX1, SLC16A1, TACSTD2, ASAP1, NCOA4, NQO2, CASP2, TMED9, GSTO1, MALL, DRC9, PIP5K1B, GALNT12, NCF2, HSDL2, ALDH5A1, MSMO1, SLN, FGFR3, APOBEC3G, DIRAS3,
MYBPC1, PRMT1, IRF7, YIPF5, NDUFA3, KLF5, B3GNT2, GPM6B, TNNC1, PDAP1, AOC1, DNAJB9, C5AR1, RNF187, LTF, CRIP1, PTBP3, GGH, DHTKD1, PTX3, PAH, ENO2, HOPX, ENPP4, CAPZB,
APOBEC3A, CCNB1IP1, HLA-B, SLC1A3, SULT1A1, DAPK1, EIF5A, TREM1, SLC4A4, CRK, CHI3L2, LAMP3, NMI, RHOB, IFITM3, PMP2, DKK1, OAS2, NAMPT, ALDH3A1, SRC, NRN1, BST2
